Gene set: Genes Up-Regulated In HD Grade 0 Markers In Human Frontal Lobe BA4 (HG-U133A) GSE3790
Species: Homo sapiens
Database: Enrichr library HDSigDB Human 2021
Study: GSE3790
Set type: gene signatures collected for Huntington's disease research
Resource: https://www.hdinhd.org/

Genes (158):
FBLN1, OR12D3, POLA1, DAZ1, ANP32E, ADD3, KIR3DL3, CCDC15, KIR2DL1, ID4, CD2, MARCKS, RPLP2, UGT1A7, NPR3, UGT2B4, TCF7L2, IFNA16, KCNJ1, KIR2DP1, H4C2, TTC9, MS4A12, DKK3, MTMR7,
S100A13, TIMM8A, ABHD6, BUB1, IFNA5, DAZL, KIR2DS2, CXCL13, IFNA17, GABRP, HOXB2, SDC2, TUBAL3, VPS13C, CPN2, UGT2B15, H4C3, CRISP1, DISC1, H4C1, CYP4A22, CEP162, EGFR, KIR3DL1, GRIK3,
KIR3DS1, H4C9, TP63, H4C14, RRAS2, CYP4F3, ALX1, ZNF670, KIR2DS5, GRAMD1C, EFR3B, UGT1A9, UGT2B10, IFNA13, AIM2, BTBD7, UTS2, FOXN2, SNCAIP, OR5V1, EPYC, H4C4, KIR2DL4, UGT2B28, H4C15,
IFNA2, HNRNPUL1, KIR2DS3, IFNA1, H4C8, EDDM3A, IFNA4, ADAM30, GPR18, DAZ2, DAZ4, NIBAN1, CTBS, MID1, H4C16, IPO4, DDX6, IFNA10, KIR2DL3, SSR1, BRD8, CD8A, KIR2DL2, KIR2DS4, UGT1A8,
KIR2DL5A, H4C11, GMNN, KIR3DL2, CYP4A11, UGT1A10, DDAH1, ABCA6, WT1-AS, PPP1R3D, TYRP1, EGLN3, MSRB2, MTTP, CCN4, DST, ALDH6A1, UGT2B11, UGT2B17, PHF2, TKTL1, ADGRV1, KIR2DS1, DAZ3, KIR3DP1,
CD226, IFNA8, NOTCH2, IFNA21, SAMHD1, UGT2B7, IFNA6, NR2C1, IFNA7, CENPE, H4C13, IFNA14, HSD17B6, PIPOX, AMOT, SLC17A4, TFAP2A, H4C5, OPRM1, H4C6, KIR2DL5B, GML, IGSF9B, PMS2, RPL24,
DDX24, FAM186A, EDDM3B, SLC14A1, H4C12, APPBP2, SIRT4, ALDH7A1
